Gallic acid_A498
Homo sapiens, Harmonizome dataset Tahoe Therapeutics Tahoe 100M Perturbation Atlas

Gallic acid perturbation in A498 cell line (Tahoe Therapeutics)

Set type: drug perturbation
Association: gene-drug perturbation associations by differential expression of gene following drug perturbation
Measurement: gene expression by RNA-seq

Increased expression (100):
ASPH, MYH9, APP, SPTBN1, AHNAK, CD44, FRMD4A, NRP2, RAI14, DCBLD2, PARP14, RNF213, STAT1, CA12, TXNRD1, PLOD2, ABCA1, SMAD3, MX1, LOXL2, KCNMA1, FAT1, IMMP2L, NAV2, NRIP1,
NPM1, NFE2L1, IFI44L, ERRFI1, TPM3, SERPINE1, EFNA5, ANXA2, HSP90AB1, MYOF, TRIO, PLIN2, NAMPT, RPL3, ENO1, UACA, CALR, EIF4A1, DST, COL4A1, DOCK5, IGFN1, HIPK2, ANXA5, ITGA3,
JAK1, PBX1, YWHAQ, BZW1, LRRFIP1, PAX8, LDHA, SPATS2L, EGFR, TLN1, RRM2, SLC4A4, KLF7, PLK2, PTPN14, DDX60L, PALM2AKAP2, MKI67, MYL6, YWHAZ, EXOC4, HNRNPU, YWHAG, DNAJC5, NRP1,
RPL4, EIF3A, EIF4H, COL4A2, PLEC, SLTM, EIF2AK2, CDC42BPA, PRKDC, FSTL1, ADAR, MAP4K4, CORO1C, ASAP1, SLFN5, ANXA1, SEMA4B, GOLM1, ETS1, TNIP1, ETV6, PFKP, APLP2, MACF1, EIF4B

Decreased expression (100):
IGFBP3, VIM, TMSB10, ZCCHC7, GAPDH, RPS6, FTL, SPARC, HSPB1, CXCL8, RABGEF1, PFN1, AKR1B1, ZFP36L1, CTSD, ZSWIM6, ARIH1, TTC3, COG5, RPL35A, PALLD, NUP98, SPAG9, RPL28, PIK3C2A,
EXT1, SCFD2, P4HB, RAB2A, GOLGA4, PPP1R15B, MYADM, PABPC1, CADM1, RPS5, RND3, GDF15, TAX1BP1, NOP58, RPL34, INTS6, CYB5R3, TRAM1, GNAS, SUCO, RAB7A, MORF4L2, RAP1B, RPS19, MDM2,
RAB1A, UFM1, RPL8, HMGCS1, CHCHD2, AP2B1, RPS24, MTDH, BIRC6, DDX56, FTH1, SLC31A1, EIF3H, UBAP2, SDCBP, HM13, ARID4B, COPA, ELOVL5, NUCKS1, RTN4, CDK13, SCD, HLA-B, TPST1,
IARS1, KYNU, TIMP2, ZFAND3, SBF2, PTBP3, FUS, ANKRD17, NHERF1, WDR43, CCL2, EGR1, FOXO3, PSME4, AKAP9, MARCKS, POLR2A, LIMA1, PNPLA8, TBC1D23, TSC22D2, TLE4, ATP5F1B, TPT1, HMGA1
